Organism: Homo sapiens
Source: Enrichr library LINCS L1000 Chem Pert
Set type: genes differentially expressed after treatment with a drug or compound
Resource: https://clue.io/

Up-regulated or higher (86):
WWOX, EPOR, GPC1, CPN2, LYRM1, CMAS, BAP1, KDM4C, ADH5, DICER1, BRD4, GABRA4, NR3C1, TADA3, ARIH1, HTR5A, CDC40, NTRK2, ACTG1, GINS2, ITCH, QTGAL, TAF6, ALOX5AP, CCL25,
POLR2I, P2RY14, INTS9, HDC, PTK2B, HUNK, XPNPEP2, KRT10, KAT8, ERLIN1, TFDP1, IL22RA1, KLF9, CHD8, GNG13, COPS8, ANKRD12, CBLL1, HSPG2, AKR1A1, MYCBP2, BTD, NPAS2, AKIRIN2-AS1, NFIB,
MVB12B, CILP, PKP3, CREB3L1, NCR1, NPAS1, HSP90B1, CALM1, C1orf35, CNOT3, AGK, KIR3DL1, KBTBD2, RNF34, ENPP1, APBA1, NUP214, PLEKHH3, CCHCR1, TRIM13, RASA1, ASRGL1, KLHL9, TAFAZZIN, MBNL1,
RAP2A, ATG9A, COPS7B, AP1M2, NSUN6, ARHGAP25, IFI44L, CNOT8, DKK3, AVEN, INVS

Down-regulated or lower (60):
- ACTL7A (actin like 7A)
- ADO (2-aminoethanethiol dioxygenase)
- AK2 (adenylate kinase 2)
- AP3S2 (adaptor related protein complex 3 subunit sigma 2)
- APOC4 (apolipoprotein C4)
- AQP1 (aquaporin 1 (Colton blood group))
- ARHGAP35 (Rho GTPase activating protein 35)
- ARL3 (ARF like GTPase 3)
- ARL6IP4 (ARF like GTPase 6 interacting protein 4)
- ASMT (acetylserotonin O-methyltransferase)
- ATF7IP (activating transcription factor 7 interacting protein)
- ATXN7L1 (ataxin 7 like 1)
- BAD (BCL2 associated agonist of cell death)
- BAIAP3 (BAI1 associated protein 3)
- CADM4 (cell adhesion molecule 4)
- CALM1 (calmodulin 1)
- CALR (calreticulin)
- CCHCR1 (coiled-coil alpha-helical rod protein 1)
- CDC5L (cell division cycle 5 like)
- CDH2 (cadherin 2)
- CFL1 (cofilin 1)
- CHD3 (chromodomain helicase DNA binding protein 3)
- CLN5 (CLN5 lysosomal BMP synthase)
- CLTCL1 (clathrin heavy chain like 1)
- CNOT4 (CCR4-NOT transcription complex subunit 4)
- COPB2 (coat protein complex I subunit beta 2)
- CRB1 (crumbs cell polarity complex component 1)
- CREBBP (CREB binding lysine acetyltransferase)
- CRYZ (crystallin zeta)
- CTRB2 (chymotrypsinogen B2)
- CTSD (cathepsin D)
- DIP2A (DIP2 acetate--CoA ligase A)
- DLX5 (distal-less homeobox 5)
- DNAJC1 (DnaJ heat shock protein family (Hsp40) member C1)
- DPP6 (dipeptidyl peptidase like 6)
- EFCAB14 (EF-hand calcium binding domain 14)
- EPRS1 (glutamyl-prolyl-tRNA synthetase 1)
- FKBP4 (FKBP prolyl isomerase 4)
- FOXG1 (forkhead box G1)
- G3BP2 (G3BP stress granule assembly factor 2)
- GLP1R (glucagon like peptide 1 receptor)
- GPX1 (glutathione peroxidase 1)
- HEXIM1 (HEXIM P-TEFb complex subunit 1)
- HSD17B2 (hydroxysteroid 17-beta dehydrogenase 2)
- KDELR2 (KDEL endoplasmic reticulum protein retention receptor 2)
- LDHC (lactate dehydrogenase C)
- LHFPL6 (LHFPL tetraspan subfamily member 6)
- MRPL15 (mitochondrial ribosomal protein L15)
- NCK2 (NCK adaptor protein 2)
- NRXN2 (neurexin 2)
- OR1D2 (olfactory receptor family 1 subfamily D member 2)
- PFKL (phosphofructokinase, liver type)
- POLR2K (RNA polymerase II, I and III subunit K)
- PPP2R5D (protein phosphatase 2 regulatory subunit B'delta)
- SKIC2 (SKI2 subunit of superkiller complex)
- SMNDC1 (survival motor neuron domain containing 1)
- SOX11 (SRY-box transcription factor 11)
- SPINK2 (serine peptidase inhibitor Kazal type 2)
- TSPAN4 (tetraspanin 4)
- ZNF862 (zinc finger protein 862)

Gene set: CPC006 SNUC4 6H-curcubitacin i-10.0
